Gene set: CRCGN015_MCF10A_48H:B23
Species: Homo sapiens
Database: Harmonizome dataset Carcinogenome Chemical Perturbation Carcinogenicity Signatures
Description: 5-(4-{2-[methyl(2-pyridinyl)amino]ethoxy}benzyl)-1,3-thiazolidine-2,4-dione 34.95 um perturbation at 48 h in MCF10A (Carcinogenome)
Set type: small molecule perturbation
Association: gene-small molecule perturbation associations by differential expression of gene following small molecule perturbation
Measurement: gene expression by L1000 assay

Increased expression (40):
AMDHD2, APEH, ADO, HSPB1, TAC4, RPN1, GTPBP6, SMARCD2, NME3, GMPPA, TBL3, FAM50A, SH3GLB2, PCBD1, NSMF, ENTPD6, PEX11A, SLC25A11, MRPS16, CENPB, NDUFS5, FLVCR2, THOP1, PHYH, H1-10,
SIL1, DCPS, RAB25, MGAT4B, SLC16A6, MAEA, TMEM147, LAGE3, FASTK, HAUS7, CDC25B, TMEM134, HAS2, EMD, MAGED1

Decreased expression (36):
DSG2 CCNB2 MKNK1 ADH5 CSRP2 KIF14 RNF111 ZNF318 VIM RPIA DHRS3 DCP1A ANXA3 DPP8 BTN2A1 IGFBP7 KCNJ2 PHACTR4 UTF1 CTNNAL1 GNE RND3 CYP1A1 RGS19 MECOM
AQP1 FAM13B MAP2K1 PFKFB3 ITIH5 BTNL3 LARP6 SEMA3G HERPUD1 NUP153 WDR47
